Organism: Homo sapiens
Source: Enrichr library LINCS L1000 Chem Pert
Set type: genes differentially expressed after treatment with a drug or compound
Resource: https://clue.io/

Up-regulated or higher (173):
ABLIM1, ADAMTS7, ADH5, ADORA1, ADSL, AIFM1, AK2, AKR7A2, AMDHD2, ANK2, ANKRD40, ANXA11, APBA1, APBB2, APOB, AQP1, ARG2, ARHGAP11A, ARID5B, ARL4D, ART1, ASF1B, ASIC2, ATPAF2, ATXN10,
B3GNT1, B9D2, BABAM2, BAG4, BAIAP2, BAP1, BTN2A1, BTN2A2, C11orf71, C1orf116, C1orf35, CACNA1I, CALM1, CALU, CARMIL1, CCDC59, CCDC6, CCND2, CDC20, CDC40, CDC42BPA, CDH9, CENPF, CEP104, CERS4,
CGGBP1, CHD8, CHRNG, CLDN15, CLDN7, CLIC4, CLN5, COL2A1, COLEC12, COLQ, COMMD10, COPZ2, CRISP1, CSNK2A1, CSTF2T, CTNNA1, CXCR5, CYB561, CYLD, CYP3A7, DGCR11, DHRS7, DHX40, DKK3, DNAAF2,
DSN1, DSTN, DYRK2, DYSF, EGFR, EHD2, EI24, EIF1AX, EIF4E, ELF5, EPB41L2, EPHA3, ERAP1, EXOSC7, F11R, FAM124B, FAM174C, FBXW10B, FGF13, FGF5, FGF6, FGFBP1, FLAD1, FOXC2, FRY,
FUT6, FZD3, G6PC2, GALNS, GAR1, GARRE1, GATA3, GCFC2, GGCX, GIN1, GLIPR1, GLRA3, GLUL, GPR107, GREM2, GSDMB, GTF2E2, GULP1, GZMA, H2BC21, H2BC4, H4C5, HDAC6, HINT1, HNF4A,
HNRNPDL, HOMER2, HOPX, HSF1, INKA2, IPO13, ITGB5, KLHDC8A, KLHL21, KRT10, LAP3, LILRB3, MISP, MPC2, NCK2, NFIB, NPHP4, NUDT7, NUP93, ODR4, P4HA2, PGM5, PNP, POLR1C, PPFIBP2,
PRCP, PTPRF, PWP1, RAD50, RASA1, RASL12, RBM10, REG1CP, SLC35A1, SYK, SZRD1, TAF1A, TCF3, TLCD3A, TOMM70, TRIM13, UBQLN2, UGCG, UTP25, WASHC4, XBP1, XPNPEP1, ZNF821

Down-regulated or lower (143):
- ITGB3 (integrin subunit beta 3)
- PLA2G2E (phospholipase A2 group IIE)
- LOC145678
- DRICH1 (aspartate rich 1)
- GFRA4 (GDNF family receptor alpha 4)
- ATP2C1 (ATPase secretory pathway Ca2+ transporting 1)
- THRA (thyroid hormone receptor alpha)
- CLTA (clathrin light chain A)
- DEPDC5 (DEP domain containing 5, GATOR1 subcomplex subunit)
- PEA15 (proliferation and apoptosis adaptor protein 15)
- CDK4 (cyclin dependent kinase 4)
- CDYL (chromodomain Y like)
- DKC1 (dyskerin pseudouridine synthase 1)
- PSG3 (pregnancy specific beta-1-glycoprotein 3)
- CYP2R1 (cytochrome P450 family 2 subfamily R member 1)
- AGK (acylglycerol kinase)
- TMEM258 (transmembrane protein 258)
- KAZALD1 (Kazal type serine peptidase inhibitor domain 1)
- LINC00574 (long independently transcribed non-coding RNA 574)
- COPZ1 (coat protein complex I subunit zeta 1)
- ING1 (inhibitor of growth family member 1)
- IDH3A (isocitrate dehydrogenase (NAD(+)) 3 catalytic subunit alpha)
- DOCK6 (dedicator of cytokinesis 6)
- LRP10 (LDL receptor related protein 10)
- CD55 (CD55 molecule (Cromer blood group))
- ZNF783 (zinc finger protein 783)
- HFE (homeostatic iron regulator)
- G3BP2 (G3BP stress granule assembly factor 2)
- ZNF586 (zinc finger protein 586)
- UMOD (uromodulin)
- GFI1B (growth factor independent 1B transcriptional repressor)
- CRYBB1 (crystallin beta B1)
- SUGCT (succinyl-CoA:glutarate-CoA transferase)
- TNFAIP8 (TNF alpha induced protein 8)
- KIFBP (kinesin family binding protein)
- HSPH1 (heat shock protein family H (Hsp110) member 1)
- POP4 (POP4 ribonuclease P/MRP subunit)
- HSD17B12 (hydroxysteroid 17-beta dehydrogenase 12)
- CDK19 (cyclin dependent kinase 19)
- B4GALT7 (beta-1,4-galactosyltransferase 7)
- TAPBPL (TAP binding protein like)
- ME2 (malic enzyme 2)
- MELK (maternal embryonic leucine zipper kinase)
- PPID (peptidylprolyl isomerase D)
- ATP6V0A1 (ATPase H+ transporting V0 subunit a1)
- EZR (ezrin)
- BRD3OS (BRD3 opposite strand)
- MACF1 (microtubule actin crosslinking factor 1)
- AGRN (agrin)
- DBR1 (debranching RNA lariats 1)
- ACAA1 (acetyl-CoA acyltransferase 1)
- NPY4R (neuropeptide Y receptor Y4)
- ZNF79 (zinc finger protein 79)
- CLEC1B (C-type lectin domain family 1 member B)
- RNF19A (ring finger protein 19A, RBR E3 ubiquitin protein ligase)
- C1QBP (complement C1q binding protein)
- CDHR1 (cadherin related family member 1)
- DOCK9 (dedicator of cytokinesis 9)
- IKBKB (inhibitor of nuclear factor kappa B kinase subunit beta)
- COPB2 (coat protein complex I subunit beta 2)
- HDLBP (high density lipoprotein binding protein)
- KERA (keratocan)
- RFX5 (regulatory factor X5)
- NEU2 (neuraminidase 2)
- DECR2 (2,4-dienoyl-CoA reductase 2)
- PRKACA (protein kinase cAMP-activated catalytic subunit alpha)
- DVL1 (dishevelled segment polarity protein 1)
- EML3 (EMAP like 3)
- IFT122 (intraflagellar transport 122)
- CSGALNACT2 (chondroitin sulfate N-acetylgalactosaminyltransferase 2)
- CUL3 (cullin 3)
- MAPRE3 (microtubule associated protein RP/EB family member 3)
- ATP8B2 (ATPase phospholipid transporting 8B2)
- DDB2 (damage specific DNA binding protein 2)
- P2RY14 (purinergic receptor P2Y14)
- RTN3 (reticulon 3)
- CSF2RA (colony stimulating factor 2 receptor subunit alpha)
- AGPAT1 (1-acylglycerol-3-phosphate O-acyltransferase 1)
- CASK (calcium/calmodulin dependent serine protein kinase)
- CYP2E1 (cytochrome P450 family 2 subfamily E member 1)
- GRID2 (glutamate ionotropic receptor delta type subunit 2)
- CLEC2B (C-type lectin domain family 2 member B)
- SBSPON (somatomedin B and thrombospondin type 1 domain containing)
- PLPP1 (phospholipid phosphatase 1)
- KLK8 (kallikrein related peptidase 8)
- HEPH (hephaestin)
- TALDO1 (transaldolase 1)
- BAX (BCL2 associated X, apoptosis regulator)
- AGGF1 (angiogenic factor with G-patch and FHA domains 1)
- CENPC (centromere protein C)
- NGRN (neugrin, neurite outgrowth associated)
- PDGFRA (platelet derived growth factor receptor alpha)
- RRN3 (RNA polymerase I transcription factor RRN3)
- MARS1 (methionyl-tRNA synthetase 1)
- FRS3 (fibroblast growth factor receptor substrate 3)
- FAM53B (family with sequence similarity 53 member B)
- ACAA2 (acetyl-CoA acyltransferase 2)
- VCAN (versican)
- GPR85 (G protein-coupled receptor 85)
- IDUA (alpha-L-iduronidase)
- CMTM6 (CKLF like MARVEL transmembrane domain containing 6)
- P2RY2 (purinergic receptor P2Y2)
- DUSP4 (dual specificity phosphatase 4)
- DNAJB1 (DnaJ heat shock protein family (Hsp40) member B1)
- ADAM17 (ADAM metallopeptidase domain 17)
- LAMB4 (laminin subunit beta 4)
- CD53 (CD53 molecule)
- BFSP1 (beaded filament structural protein 1)
- NRG1 (neuregulin 1)
- INF2 (inverted formin 2)
- H2BC8 (H2B clustered histone 8)
- AATF (apoptosis antagonizing transcription factor)
- DRP2 (dystrophin related protein 2)
- CPOX (coproporphyrinogen oxidase)
- CHD5 (chromodomain helicase DNA binding protein 5)
- ZNHIT2 (zinc finger HIT-type containing 2)
- HUS1 (HUS1 checkpoint clamp component)
- ZNHIT3 (zinc finger HIT-type containing 3)
- NOTCH1 (notch receptor 1)
- FAM182B (family with sequence similarity 182 member B)
- PDLIM1 (PDZ and LIM domain 1)
- IMPDH1 (inosine monophosphate dehydrogenase 1)
- RBCK1 (RANBP2-type and C3HC4-type zinc finger containing 1)
- QTRT2 (queuine tRNA-ribosyltransferase accessory subunit 2)
- EPS8L2 (EPS8 signaling adaptor L2)
- YWHAH-AS1 (YWHAH antisense RNA 1)
- IDH3G (isocitrate dehydrogenase (NAD(+)) 3 non-catalytic subunit gamma)
- GPC4 (glypican 4)
- ALDOA (aldolase, fructose-bisphosphate A)
- ZNF787 (zinc finger protein 787)
- BCKDHB (branched chain keto acid dehydrogenase E1 subunit beta)
- IKBKE (inhibitor of nuclear factor kappa B kinase subunit epsilon)
- TANC2 (tetratricopeptide repeat, ankyrin repeat and coiled-coil containing 2)
- KIF18B (kinesin family member 18B)
- FKBP1A (FKBP prolyl isomerase 1A)
- FOXM1 (forkhead box M1)
- ZNHIT6 (zinc finger HIT-type containing 6)
- PPP2R5D (protein phosphatase 2 regulatory subunit B'delta)
- PLEKHM1 (pleckstrin homology and RUN domain containing M1)
- CIZ1 (CDKN1A interacting zinc finger protein 1)
- EED (embryonic ectoderm development)
- ALDH9A1 (aldehyde dehydrogenase 9 family member A1)
- IL12A (interleukin 12A)

Gene set: CPC004 MCF7 6H-emetine-10.0
